# GSE207122 1 V 0 METFORMIN HUMAN (part 1 of 2)

Organism: Homo sapiens
Source: Enrichr library RummaGEO DrugPerturbations 2025
Set type: genes differentially expressed after treatment with a drug or compound
Resource: https://rummageo.com/

Up-regulated or higher (1492):
ALKBH1, CPE, ABTB2, PCCA, EMP1, ANKRD55, TNFRSF12A, CCNJ, ZNF165, INHBB, ZNG1E, WASF1, DHRS7, DUSP14, GPBP1L1, WNT2B, BRD4, GALNT3, PNPLA6, PLEKHA4, SATB2, RAB11FIP5, PRDM4, TSC22D1, TGFA,
UBLCP1, PLEKHB2, OPTN, N4BP2L2, APBB2, DOK4, HSPA13, SAMD9, MEF2A, CASS4, SLC41A1, SOS1, TNNC1, SH3BP4, SLC35D2, C1GALT1, NT5DC4, CASP4, STK32A, CPEB2, ALCAM, CDC42BPA, PXDC1, PHLDA3, COBL,
IKBKB, ITGB5, RBM18, EIF2S2, SLC38A1, LYPD6B, KLF9, DOCK9, SAMD12, TMEM268, DNAJB9, FEM1C, RNF223, SH3GLB1, TRPC1, L3HYPDH, SPSB2, GOLGA3, CCDC28A, RUNDC1, OAS1, CRTC3, CCM2, CLIP4, AMOTL2,
RNF135, IRS2, DDX60L, ZKSCAN2, ATXN7L3B, FBXO28, USF1, WASHC2C, PDPK1, CLTA, PAX8, BCAR3, CDK7, LSM8, IFIH1, BRPF3, TAF13, SECISBP2L, DYRK2, HECTD1, TAX1BP1, IRF9, EPB41L4B, ST3GAL1, IQCE,
PMAIP1, RAPGEF1, CPAMD8, AJUBA, CLCN3, DTX3, PDP2, NYAP2, GSDMB, KHNYN, NATD1, CCND1, FAM53C, C8G, ZSCAN9, MYEOV, STXBP5, UBAP1, MLYCD, DLG5, SMG7, CLU, RAPH1, BCAR1, DSCAM,
FNBP4, CHST11, YIPF6, STAC, MYH3, SH3BGRL2, ELK4, ZBTB44, FBXW11, SLC12A7, PAQR3, TMEM167B, TMEM125, MX1, SLC23A3, ZZZ3, ASB7, PARD3B, NCF2, CAPN3, CLDN12, B3GALT5, CFAP44, JTB, ERBIN,
ZNF646, NPIPB13, TPRA1, LTK, FGF11, MTO1, CALCOCO1, AFDN, ACD, RAB39B, SERAC1, DNAAF9, PCGF5, PARP9, RGS3, FLCN, KDM7A, SP140L, DKK1, ZFAND1, SCPEP1, ULK1, COG5, RBP5, RALGAPA1,
CSGALNACT2, NUDT4, SPNS1, HOMER2, ACSL3, RHOBTB3, EPG5, MID1IP1, STAT4, SPRR2A, SRF, CHAC1, ZFYVE26, TMED5, PAQR6, RICTOR, ELL, VGLL2, LRP10, YPEL5, KRT80, CDAN1, LMAN1L, ALDH1L2, SFTPA2,
FOXA2, BMP1, CFAP53, DDIT3, C5AR1, LCA5, NRP1, CLDN15, RPAIN, SRXN1, PATL1, UBN1, ITSN2, SAMD8, NFYC, ZNF852, RNF216, USP36, CNOT6L, NDEL1, DR1, PTPN9, FGF21, AKNA, NAA30,
CTBP2, STIM1, PIGA, YARS1, METRNL, ZBTB21, APTX, PAXBP1, PTK2B, HMGXB4, CASK, RNF112, KIF17, RP9, FKBP14, SLC35F5, FRAS1, PVR, ANTXR2, RUNX1, CCDC78, TMEM79, SCYL2, APOBEC3B, LTAP1,
SPHK1, GARIN1A, OSER1, GABARAPL1, NEK9, RUBCN, ATAD1, SYTL3, TAOK3, CCPG1, GARS1, XBP1, ERICH2, MERTK, COL16A1, PHF11, MAPK6, ZNF274, IFI44, EPSTI1, SLFN5, JAKMIP1, PPP4R2, ATF6, OGFOD2,
PTPDC1, BRIP1, KDM4A, NKX3-1, IL6, TNRC18, CPEB4, SACK1B, POGK, HSPA9, MIURF, NAMPT, CHKA, VPS26A, SLC29A3, UPP1, LACC1, POLR3D, TUFT1, MCRIP2, ZNF697, ARHGEF18, NKX1-2, ARRDC4, SYNE1,
PIBF1, TFAP2A, TCEA1, IGSF22, NANOS3, CDH13, CD274, ABLIM1, CDC34, CASD1, NLRP4, IRGQ, CEP20, GID4, ADCY6, RASGRF1, RNF11, HIPK3, CRK, REST, IL24, TAF9, TNFRSF10B, DENND1C, RMND5A,
RNF168, LHX8, MARVELD2, LIMA1, MCL1, JDP2, TMEM205, RCAN1, ABL1, TNFSF14, CAMK2D, AGAP1, CD44, LACTB2, CFAP263, CNST, ATG101, WDR19, TOB1, DGKD, RNF10, FIBIN, HPS1, MMP1, ETV5,
IFI44L, TPST2, TCP11L2, DOK7, MAPK8IP3, MAF, FBXO30, TMCC3, ACOXL, GPBP1, ZNF516, UST, ERN1, SLC22A5, RAP2A, RAP2B, TSKU, LMO4, METTL25B, NDOR1, RAB5A, SMAD5, ZFP41, ALS2CL, IFI16,
DDAH2, VSIG10L, SLC48A1, MPP3, NFE2L1, KCNS1, CLIP1, PRKAB2, ACP7, PLA2G4C, UFM1, ITPKC, BCL2L2, C22orf23, MTRF1, TADA2B, ZNF217, DCBLD1, CAMSAP2, GORASP1, LIG4, SGTB, SLC38A9, ARFGEF2, RBCK1,
PELI2, GTPBP2, SFRP5, BTRC, SLC33A1, NSMAF, PPP1R3B, NR1D1, PCED1A, WDR5B, STEAP4, EPC2, PLEKHA3, UBL3, RAB11FIP1, RWDD2A, KRT18, OPN3, RPS6KA2, RERG, FOXJ2, KCMF1, BRD1, DUSP12, NCOA3,
SIRT7, COL6A2, TBL1X, MTUS1, ADAMTS1, MLXIP, CNNM2, PATE4, JMY, RNASE7, SLC12A4, TRIM56, SYT15, MAL2, MICAL2, MEF2D, ZNG1B, RNF19B, VTI1A, ZFYVE1, RIMOC1, ARL14EP, MAPKAPK2, ATAD2B, ASB1,
KIFC3, BCL2L11, LNX2, ARHGEF35, PRDM11, FBXO27, CRTC2, COL21A1, ARF4, ZBTB38, C3orf52, MIGA2, ZBTB10, LDAF1, DNAJC1, ADAMTS16, EFNB2, FOSL2, ENO3, ENTPD4, GADD45A, CASC3, DUSP4, PGLS, PDE6G,
LHFPL6, ERCC4, APOL6, TPRN, MEX3C, TOMM34, ZSWIM8, CHMP4C, SLC35E2B, BIRC2, PRKCE, DCAF8, RTL9, RNF13, OCLN, SYN1, GPT2, ZDHHC14, PPP2R2D, JAK1, NTF3, ZBED11, ARHGAP21, FER, INPP5K,
GCC2, SGPP1, CYSTM1, GAB2, CPEB3, ANKRD13C, USP34, STAT2, PTX3, FXR2, MED17, PANK3, KRT10, RILPL1, GFOD1, MAP3K2, FBXO42, STK38, SAMD14, MIOS, HIVEP1, ARPC5L, SLC43A1, ARL4A, KLHL5,
PEX5, SOX15, AARS1, TMEM243, LAMB3, NCR3LG1, SAA2, DCAF6, MC1R, IL18R1, DSG3, AGO2, PDE4DIP, INHBE, TSLP, PROX2, KIF5A, GHITM, COX7A2L, LTA, RRAS2, ASPHD1, HEBP2, SPRR2E, CSTA,
CLDND1, AVPI1, TTC9, TPMT, UBE2D2, KLHL42, DDX59, SENP5, GIT1, METTL4, ATP2A1, ZNF483, C6orf89, PREPL, KLHL31, ALS2, SNX24, CUTA, PHF20, ARL5B, LONRF1, NIPAL3, TULP4, RNF187, XIAP,
CSNK2A2, JMJD1C, RESF1, OTUD1, ZBTB34, PRKAG2, UBC, CCNB1IP1, SLTM, ARID1B, ZNF800, CCSER2, PLEKHM2, NR2C1, ANXA5, RBM24, SESN2, NUPR1, ACYP2, CLIP2, AOC2, TNFSF18, ARFGEF3, FEM1B, ABCA12,
KDM5B, BARX1, NPAS2, TSSC4, PPP1R3F, KDM1B, SH3KBP1, TTC32, FAM91A1, RPRD1A, MILR1, SACK1F, MAFG, PDCD7, TMTC1, COX19, GABRR2, CLN8, SRMS, ITM2C, PPP4R3B, JAG1, GPR176, FOXO3, PARP12,
PPP1R15B, TNFRSF21, LZIC, IL6R, YJEFN3, STRIP2, WAC, ABHD5, TGIF1, PDCD1LG2, RGL2, PLCD3, CLINT1, TACC2, ATP6V0A2, SACK1G, NFIL3, SCX, C20orf204, TRIM25, SNX30, FBXL20, MTHFR, BET1, MCFD2,
EIF2AK2, SPSB1, SLC9D1, IL6ST, RAB22A, SPRN, NANOS1, TGFB2, TBC1D15, SLC6A15, RTN4, CARD16, FHL2, ERCC6, FAM227A, SLC9A1, DSTYK, MAP1LC3B, TEF, SOCS4, SGMS1, FBN1, DPF2, ZPR1, UBAP1L,
TRIM8, TEKTIP1, LY6G5C, PLSCR1, SPAM1, HSPBAP1, NWD2, DHX34, MAML1, CLDN16, ADRB2, THAP10, LCE1F, AXL, MMP28, TES, ERV3-1, JAK2, MBD4, TEP1, CTIF, FAM229A, SPRR1A, ADAM23, FGF13,
RHOD, CELSR3, LATS2, CCDC93, PHGDH, ILRUN, COPZ1, SDC3, ERC2, SHROOM3, BROX, ATP6V0A1, OGT, TRIM4, SLC6A9, WHRN, MTHFD2, TRAF1, ESCO1, ABLIM3, BCL2L13, CCDC73, FZD9, IZUMO1, ARG2,
ASAP2, CEBPG, RRAD, HLA-DQA1, CFAP97, TMEM260, CLDN23, IL33R, KCTD20, GLRX2, CDKN2B, NPC1, RNF8, JARID2, SAV1, PCDHGA5, GOLGA8B, NSD3, RC3H2, GRHL3, MX2, ZFYVE9, IFRD1, POPDC1, ABHD3,
SLC9A5, PPM1A, PHLDA1, CDCP1, PAFAH2, CMTR2, ADGRF4, TYW5, SMTNL1, ATG9B, LPIN2, TIMP2, ZNF778, ATXN7, SEMA7A, ZMAT3, RYR3, KCNG1, HIVEP2, PATJ, GATA6, OLAH, MED12L, ESRP1, CHST3,
ADGRG1, TLR4, TPD52L1, SPINT2, SOX6, SLC36A1, SYK, PABPC1L, MED10, ALDH1A1, WWC1, SNX8, FIGN, BLOC1S5, FNIP1, KLK6, LTB4R2, TRIM37, CRAMP1, TMLHE, DYNC1LI2, C1orf54, TACC1, IRX2, ZXDA,
FBLIM1, EPB41L5, HMBOX1, ANAPC13, RSL24D1, IL20RB, TCEAL9, UBE2G1, BCL2L1, DPH3, SLC7A11, KLF6, ING5, GOLGA4, CRYZL1, RNF6, IL11, MOCOS, STK35, ZFAND2A, MTIF2, SLC1A5, SERINC3, PMEPA1, CCDC174,
SLC38A2, ZNRF2, GATAD1, SP100, KLHL29, CDPF1, UBN2, RTN3, SNX19, VSIG2, CIBAR1, RNF43, CIAO1, PPP2R5A, ZNF117, EXOSC6, SARS1, DYRK1A, CDYL, GTF2IRD2B, NRBF2, ZFAND3, BLTP3A, NLRP6, RNF44,
ATXN1, TMOD3, KLHL2, TLE1, CCNI, WASHC2A, ZDHHC18, MTMR3, SDCBP2, GRB10, PNRC2, VGLL4, PNRC1, NR3C1, GCC1, TOX4, CARS1, FAM168B, ALOXE3, HTATIP2, ZFP36L1, ZBTB41, SLC45A4, SH3RF1, LCAT,
WFIKKN1, TTBK2, PRDM16, THBD, ANO2, NBPF11, SCHIP1, MORN4, NFKBIB, CD55, BSDC1, ZSWIM6, RAB6A, GNA13, GCGR, AVL9, PCM1, CHMP5, HINT1, KLHDC7B, PTPRH, MYOM1, PDZD8, DBN1, LRRC49,
RSAD2, ZNF664, PIP4K2C, GPRC5C, MROH1, PGPEP1, TMEM140, RBM48, TRIB1, TRAF4, MALT1, IL13RA1, BHLHE41, LTO1, CTDSP2, ALOX5AP, ARHGEF17, ATP10D, PRAG1, MSANTD3, INTS15, RAB17, RTL8A, PHC2, PPP1R2,
SPINT1, ITPR1, COMMD3-BMI1, STBD1, STX3, DNAJB2, NBPF15, IFNLR1, AKIRIN1, PLEKHA6, SERP1, CYLD, KPNA4, ZGLP1, TOB2, RBFOX2, H2BC5, CWC22, CDC42EP1, NBPF8, NTNG2, FKBP9, GNB5, ANKRD49, APPBP2,
ZNF213, LURAP1L, TXNRD1, KDM5C, NR1D2, IGF2BP1, NRCAM, SLITRK6, RPF2, DNHD1, IRF5, YAP1, CEACAM19, DNAL4, KCNJ14, CD101, TLE3, ZDHHC11, MAP4, UHMK1, STX8, RB1CC1, GPAT3, IFT54, RFK,
ATF3, MKNK2, CSRNP2, ATF7, AAK1, MBD1, TPT1, LRRFIP2, SDR42E1, ZNF655, TPRG1L, ATF4, SCEL, FZD6, YTHDC1, CBX4, PTEN, MBNL2, NTN4, FNDC3A, GLP2R, OTUD7B, APOE, MMP14, EIF4G3,
BMAL1, EIF1, RBM33, WBP1, WASL, ISG20, PCMTD1, SNX9, AOC3, SLC1A4, CYB5D1, GOSR1, KCTD2, C5orf24, LZTS2, PRRC2B, SGPL1, C1orf116, ZFTRAF1, FAM89A, MARCKS, AMH, CDC42EP3, RUSC2, CLCN7,
EAF1, RO60, PDGFA, POPDC3, HECA, MOV10L1, ZNF771, CLDN7, GRB7, GPR107, STEAP2, SYBU, MXD1, ARK2N, FBXW4, OR2T33, VPS39, MMAB, BCL10, GNG13, CYP2R1, SNRK, AS3MT, LEMD2, DYSF,
PCDH1, STK24, FOSL1, ZBTB43, PCNX2, RND3, KLF4, NT5E, MAP1B, NLRC5, VEGFC, EIF2D, CX3CL1, TPBG, EGFR, GRN, MGLL, MTX3, HERPUD1, ZNF862, ANKRD1, RABGEF1, TRIM16, ZFAND5, FLRT1,
CD163L1, PEA15, USP3, ZNF319, NBPF12, SPRR2D, RPL26, LRRC37B, WDR26, SUPT7L, TNPO1, CTBP1, CUL9, ETS2, ATP11B, NT5C2, TOX2, YKT6, FAM219B, ZHX2, CREBBP, TBC1D20, SOWAHB, LHFPL2, CLSTN3,
GDF15, ARK2C, RDH10, IGFBP1, CDC42SE2, CHMP1B, ARAP2, AREG, IL13RA2, TRPM7, SPOCK1, AK8, TMEM156, PPIF, HMOX1, SHOC1, PNKD, COL11A2, HOXB9, PPP1R9A, TINAGL1, ABL2, GCLC, SAMD4A, RGS7,
MPHOSPH8, ADM2, F2R, EEF1AKMT3, MTURN, PARP6, ATM, NCKAP5L, ZP3, ARL14, SLC49A4, PABPC1, CCDC17, ZNF202, KLHL21, NEURL1, MARCHF5, BANP, KDM6B, LARS1, B3GNT5, SPRY4, SLC16A1, CLIC4, SSH1,
MYLK, SPIRE1, ACAD11, GRINA, SPG11, TRIB3, DIP2A, MYD88, DTD1, PNISR, MGAT4B, YOD1, PDE5A, SLC66A1, SPRR1B, DMPK, UGCG, ANXA3, AFAP1L2, SEL1L, SKIL, SIPA1L1, MARS1, AIMP1, DCAF12,
RPL21, COXFA4L2, TTL, PURA, GDA, FAM107B, PPARA, TERF2IP, DAPP1, FBXW10B, PPAN-P2RY11, MICALL1, CMTM4, WNK4, SPTBN5, PPFIA1, CCNDBP1, TSC1, CRY1, DOK3, PANX2, TRAPPC6B, CCDC9B, GZF1, UBXN7,
SLC46A1, SOX9, ALPK1, ANKRD50, IDH1, MAP7D3, DACT1, SRPX2, WDR81, KCND1, SAP30L, SBF1, CASP5, ACVR1C, DCAF10, ANKFN1, LAMP1, FIBCD1, EEIG1, ANKRD10, TMEM81, HOXA3, WIPI1, SERPINE2, C11orf68,
IQCJ-SCHIP1, PRR16, LMLN, RFFL, COL20A1, RBMS2, BAIAP2L2, ELL2, CHRNB1, SUPT20H, ADAM32, MMD, LARP6, PHF21A, AOX1, KIAA0040, ZNF532, GPD1, TNFRSF10D, HSD17B2, P2RX7, GPRC5A, ENTPD6, PICALM, SEL1L3,
DNASE1L2, STX16, MOSPD1, ACVR1, OSTM1, KCTD13, SPATA2, PTGR1, CDC26, HDAC9, WNT9A, VPS37A, CREBRF, PRSS23, CITED2, OSGIN1, ZSWIM4, ZSCAN29, TBC1D3K, PPP3CA, SLC26A11, B2M, PAWR, ITPRIPL2, PTAR1,
GSE1, GNG11, TSC22D2, FTH1, LCE3E, BEX2, TUBE1, HPS4, TMEM106B, ARHGEF2, CSNK1G1, HHAT, EHF, TNXB, CAPRIN2, INSC, UBE2D3, KCTD15, FGFR2, DGKE, FTL, SLC38A4, GAN, THAP1, HEY1,
RAB38, HDAC5, PLEKHA8, CMC4, SRGAP1, GOLT1A, ANXA1, WWC2, BMERB1, RUBCNL, PLCXD2, SLC5A3, GATAD2B, RSKR, CBX6, ZBTB4, STC2, XPOT, WARS1, MRNIP, CFAP73, AFTPH, SLC35F6, SOCS2, PKN1,
SQSTM1, RGS16, AAGAB, ZRANB1, LAMC2, HLA-E, UHRF2, ABHD4, NGRN, SMCR8, LONP1, ABCC3, FRMD6, ERRFI1, ACAP2, HSPA5, BCAT1, SH3TC2, PITPNM3, SPECC1L, HBEGF, LGALS3, PSAT1, PSPH, GJA5,
IRAK1, NHLRC1, USP53, ATP2B1, E2F7, PIK3R3, RNF146, MYT1, NFE2L2, TBC1D16, VEGFA, TBL1XR1, ELF4, PTPN14, GOLGA7B, VGLL3, CPT1B, DUSP5, FZD7, CDK13, NPIPB5, ANGPTL4, KLHL24, FAM220A, MAFK,
STEAP1, SERPINE1, RNF103, UBE2H, WDR86, RAG1, PRNP, GPNMB, ZNFX1, RNF39, TFE3, CTNNA1, SEPHS2, CEP120, CD63, TOPORS, LEPROT, NBR1, PEX6, GOLM2, RBM12B, FBXO25, JUN, DYRK3, BORCS5,
PPP1R15A, TXNIP, TMEM80, VAC14, BEST1, LCN2, QKI, GABPB2, NIBAN1, DTX3L, QRICH2, SLC39A14, CCDC136, CSNK1D, LAMP3, LRP11, MINDY2, AMMECR1L, SLC25A23, IGF2R, ZXDB, JOSD1, TRIAP1, COL27A1, SLC25A37,
NFYA, IL31RA, GRPEL2, SIPA1L2, AP4E1, ZNF594, PHLDB2, AFF4, TAB3, IL1RAP, TTC39B, TBC1D9, LRP12, KPNA6, ITPRIP, TJP1, CLEC18B, TAFAZZIN, FYRD1, GPATCH2L, GTF2H1, NABP1, FCHO2, MAST2, OGA,
SEC31B, MAFF, RRM2B, IER3, SMIM13, PHC3, SHISA5, ARIH1, ENAH, WNT3, GULP1, ADTRP, ZSWIM9, ZNF281, ECH1, PKN2, ARHGAP5, PNPLA8, POMT1, XPC, IGF2BP3, FAM50A, FILIP1, MAP3K9, ANKRD40,
BTG1, SPSB3, ZNF292, GFPT1, EYA4, TXNDC12, UBE2R2, YBEY, TMEM87B, PROSER1, NGF, KDM2A, ZNF827, TRPV1, ADAM17, FSTL3, SLC25A18

Down-regulated or lower (1793):
AAAS, AARS2, ABCA2, ABCB10, ABCD3, ABCF2-H2BK1, ABHD11, ACAA1, ACACB, ACAD9, ACADSB, ACBD7, ACD, ACKR3, ACLY, ACO1, ACO2, ACOT7, ACP5, ACTG1, ACTL6A, ACTN4, ACTR1A, ACTR1B, ACTR3,
ACTRT3, ADA, ADAM10, ADAM15, ADAM22, ADAM28, ADCK5, ADD3, ADGRF1, ADGRF5, ADISSP, ADPGK, ADRM1, ADSL, ADSS2, AEBP2, AGGF1, AGO1, AHCY, AHCYL1, AHSA1, AK2, AK4, AKAP1, AKR1B1,
AKR1B10, AKT2, ALAD, ALDH16A1, ALDH1A3, ALDH3A2, ALDH7A1, ALDH9A1, ALX4, ALYREF, AMACR, ANAPC5, ANGPT1, ANK3, ANKHD1-EIF4EBP3, ANKRD13A, ANKRD27, ANLN, ANO1, ANO8, ANP32A, ANP32E, ANXA11, ANXA8L1, AP1B1,
AP2A2, AP2B1, AP2M1, AP3B1, APAF1, APEH, API5, APOL1, APPL2, AQR, ARCN1, ARF1, ARFGAP2, ARFIP2, ARFRP1, ARHGAP1, ARHGAP10, ARHGAP11A, ARHGAP18, ARHGAP19, ARHGAP32, ARHGAP33, ARHGAP45, ARHGDIA, ARHGDIB,
ARHGEF16, ARHGEF19, ARHGEF39, ARL4C, ARL6IP1, ARL6IP6, ARMC6, ARPC2, ARPP19, ARRDC3, ARTN, ASCC2, ASF1B, ASH2L, ASIC1, ASL, ASMTL, ASPH, ASPM, ATAD2, ATAD3A, ATAD5, ATP1A4, ATP1B1, ATP2A2,
ATP2B4, ATP2C1, ATP5F1A, ATP5F1B, ATP5MC3, ATP5PB, ATP6V1A, ATP6V1C2, ATPSCKMT, ATXN10, AURKA, AURKB, B4GALNT1, B4GALT2, B4GALT5, BACE2, BAD, BAG1, BAG3, BAG6, BANF1, BARD1, BASP1, BCKDHB, BCKDK

Study: GSE207122
